CPC012 VCAP 24H-BRD-A67438293-10.0
Homo sapiens, Enrichr library LINCS L1000 Chem Pert

Set type: genes differentially expressed after treatment with a drug or compound
Resource: https://clue.io/

Up-regulated or higher (7):
- ATP6V0C (ATPase H+ transporting V0 subunit c)
- BBX (BBX high mobility group box domain containing)
- CDC14A (cell division cycle 14A)
- DSP (desmoplakin)
- ELK4 (ETS transcription factor ELK4)
- GATA3 (GATA binding protein 3)
- HHLA1 (HHLA1 neighbor of OC90)

Down-regulated or lower (9):
- ADAM17 (ADAM metallopeptidase domain 17)
- APAF1 (apoptotic peptidase activating factor 1)
- ARHGEF18 (Rho/Rac guanine nucleotide exchange factor 18)
- C6orf62 (chromosome 6 open reading frame 62)
- CLOCK (clock circadian regulator)
- COPZ1 (coat protein complex I subunit zeta 1)
- DOCK6 (dedicator of cytokinesis 6)
- ITGB1BP1 (integrin subunit beta 1 binding protein 1)
- RRN3 (RNA polymerase I transcription factor RRN3)
